Gene set: Markers Of Posterior Hypothalamic Area In Hypothalamus PMID22996553
Species: Mus musculus
Database: Enrichr library HDSigDB Mouse 2021
Study: PMID:22996553
Set type: gene signatures collected for Huntington's disease research
Resource: https://www.hdinhd.org/

Genes (18):
- Gng8 (guanine nucleotide binding protein (G protein), gamma 8)
- Slc35d3 (solute carrier family 35, member D3)
- C1ql3 (C1q-like 3)
- Hcrt (hypocretin)
- Calb1 (calbindin 1)
- Frmpd1 (FERM and PDZ domain containing 1)
- Hdc (histidine decarboxylase)
- Pdyn (prodynorphin)
- Igf1 (insulin-like growth factor 1)
- Neb (nebulin)
- Hspb3 (heat shock protein family B (small) member 3)
- Gpr83 (G protein-coupled receptor 83)
- Shox2 (SHOX homeobox 2)
- Lypd6 (LY6/PLAUR domain containing 6)
- Grm8 (glutamate receptor, metabotropic 8)
- Syt6 (synaptotagmin VI)
- Cartpt (CART prepropeptide)
- Crhbp (corticotropin releasing hormone binding protein)
